CPC006 VCAP 6H-importazole-60.0
Homo sapiens, Enrichr library LINCS L1000 Chem Pert

Set type: genes differentially expressed after treatment with a drug or compound
Resource: https://clue.io/

Up-regulated or higher (107):
- ADAMTS8 (ADAM metallopeptidase with thrombospondin type 1 motif 8)
- ADD3 (adducin 3)
- ADH5 (alcohol dehydrogenase 5 (class III), chi polypeptide)
- AFF1 (ALF transcription elongation factor 1)
- AKT1 (AKT serine/threonine kinase 1)
- ALDH18A1 (aldehyde dehydrogenase 18 family member A1)
- AP2S1 (adaptor related protein complex 2 subunit sigma 1)
- ARHGEF18 (Rho/Rac guanine nucleotide exchange factor 18)
- ART1 (ADP-ribosyltransferase 1)
- ASRGL1 (asparaginase and isoaspartyl peptidase 1)
- ATP13A1 (ATPase 13A1)
- ATP2B3 (ATPase plasma membrane Ca2+ transporting 3)
- AURKA (aurora kinase A)
- B9D2 (B9 domain containing 2)
- BCL10 (BCL10 immune signaling adaptor)
- BTBD2 (BTB domain containing 2)
- BTN3A2 (butyrophilin subfamily 3 member A2)
- C11orf71 (chromosome 11 open reading frame 71)
- C2CD5 (C2 calcium dependent domain containing 5)
- C5 (complement C5)
- C6orf62 (chromosome 6 open reading frame 62)
- CA3 (carbonic anhydrase 3)
- CA4 (carbonic anhydrase 4)
- CBLL1 (Cbl proto-oncogene like 1)
- CCDC59 (coiled-coil domain containing 59)
- CCDC91 (coiled-coil domain containing 91)
- CCL25 (C-C motif chemokine ligand 25)
- CCNA2 (cyclin A2)
- CDC14B (cell division cycle 14B)
- CDKN2D (cyclin dependent kinase inhibitor 2D)
- CNOT3 (CCR4-NOT transcription complex subunit 3)
- COCH (cochlin)
- COIL (coilin)
- COPS7B (COP9 signalosome subunit 7B)
- COPS8 (COP9 signalosome subunit 8)
- COPZ2 (coat protein complex I subunit zeta 2)
- CTF1 (cardiotrophin 1)
- CXCR6 (C-X-C motif chemokine receptor 6)
- CYP2W1 (cytochrome P450 family 2 subfamily W member 1)
- CYTH1 (cytohesin 1)
- DCAF10 (DDB1 and CUL4 associated factor 10)
- DCUN1D4 (defective in cullin neddylation 1 domain containing 4)
- DICER1 (dicer 1, ribonuclease III)
- DPYSL4 (dihydropyrimidinase like 4)
- DRD2 (dopamine receptor D2)
- EPOR (erythropoietin receptor)
- ERG (ETS transcription factor ERG)
- FBXO9 (F-box protein 9)
- FERMT2 (FERM domain containing kindlin 2)
- GFAP (glial fibrillary acidic protein)
- GHR (growth hormone receptor)
- GLO1 (glyoxalase I)
- GPD2 (glycerol-3-phosphate dehydrogenase 2)
- GULP1 (GULP PTB domain containing engulfment adaptor 1)
- HADHA (hydroxyacyl-CoA dehydrogenase trifunctional multienzyme complex subunit alpha)
- HDAC6 (histone deacetylase 6)
- HNF4A (hepatocyte nuclear factor 4 alpha)
- HOMER2 (homer scaffold protein 2)
- HSP90B1 (heat shock protein 90 beta family member 1)
- HSPH1 (heat shock protein family H (Hsp110) member 1)
- ICAM3 (intercellular adhesion molecule 3)
- IFI44L (interferon induced protein 44 like)
- IGFBP1 (insulin like growth factor binding protein 1)
- ITGA8 (integrin subunit alpha 8)
- KCNH6 (potassium voltage-gated channel subfamily H member 6)
- KDM4C (lysine demethylase 4C)
- KHSRP (KH-type splicing regulatory protein)
- KLF3-AS1 (KLF3 antisense RNA 1)
- KNL1 (kinetochore scaffold 1)
- LAP3 (leucine aminopeptidase 3)
- MELK (maternal embryonic leucine zipper kinase)
- MNAT1 (MNAT1 component of CDK activating kinase)
- MRPL24 (mitochondrial ribosomal protein L24)
- NAXD (NAD(P)HX dehydratase)
- NEU2 (neuraminidase 2)
- NOL3 (nucleolar protein 3)
- NOTCH1 (notch receptor 1)
- NPAS1 (neuronal PAS domain protein 1)
- NPHP4 (nephrocystin 4)
- NPRL3 (NPR3 like, GATOR1 complex subunit)
- NPY (neuropeptide Y)
- NR3C1 (nuclear receptor subfamily 3 group C member 1)
- PATJ (PATJ crumbs cell polarity complex component)
- PKIG (cAMP-dependent protein kinase inhibitor gamma)
- PLXDC1 (plexin domain containing 1)
- PLXNA1 (plexin A1)
- PMS2P3 (PMS1 homolog 2, mismatch repair system component pseudogene 3)
- POU3F2 (POU class 3 homeobox 2)
- PRCP (prolylcarboxypeptidase)
- PTPN21 (protein tyrosine phosphatase non-receptor type 21)
- PTPRJ (protein tyrosine phosphatase receptor type J)
- PYY (peptide YY)
- RBM15B (RNA binding motif protein 15B)
- RETREG2 (reticulophagy regulator family member 2)
- RFX1 (regulatory factor X1)
- RIMS2 (regulating synaptic membrane exocytosis 2)
- SLC27A3 (solute carrier family 27 member 3)
- SLC30A10 (solute carrier family 30 member 10)
- SOS2 (SOS Ras/Rho guanine nucleotide exchange factor 2)
- SPAG7 (sperm associated antigen 7)
- SYK (spleen associated tyrosine kinase)
- SYNE2 (spectrin repeat containing nuclear envelope protein 2)
- TANK (TRAF family member associated NFKB activator)
- TRIM13 (tripartite motif containing 13)
- UBE2C (ubiquitin conjugating enzyme E2 C)
- XBP1 (X-box binding protein 1)
- ZNF821 (zinc finger protein 821)

Down-regulated or lower (57):
ACTG1, ADAMTS2, AGK, AHNAK, AKIRIN2-AS1, AKR1A1, AKTIP, ALOX5, AOAH, APOBEC3C, ATP2C1, ATP6V0C, B4GALT7, BAMBI, C2orf68, CA12, CAPNS1, CCDC28A, CCND3, CD86, CEP85, CNNM3, COG7, CREM, DCAF8,
DCTN5, DCTN6, DEFB1, DENND3, DLG1, DNAI2, DSN1, EED, EGR1, EHD3, EIF2B3, FFAR3, FGFR2, GDPD5, GPRASP3, GRM7, HES1, HNRNPH2, INTS3, ITGA2B, KAT6A, LCOR, MAN2B1, NPC1, NRAS,
PNLIPRP2, QTMAN, SMNDC1, STUB1, TGM1, VAT1, VIPAS39
